SC-19220-7065
Homo sapiens, Harmonizome dataset CMAP Signatures of Differentially Expressed Genes for Small Molecules

Set type: small molecule perturbation
Association: gene-small molecule associations by differential expression of gene following small molecule perturbation
Measurement: gene expression by microarray

Increased expression (100):
- MECP2 (methyl-CpG binding protein 2)
- DLL3 (delta like canonical Notch ligand 3)
- PLK4 (polo like kinase 4)
- STRN (striatin)
- SLC30A5 (solute carrier family 30 member 5)
- EZR (ezrin)
- IL1RAP (interleukin 1 receptor accessory protein)
- HNRNPUL2 (heterogeneous nuclear ribonucleoprotein U like 2)
- SERPINB2 (serpin family B member 2)
- OGFR (opioid growth factor receptor)
- ALDH4A1 (aldehyde dehydrogenase 4 family member A1)
- MNS1 (meiosis specific nuclear structural 1)
- AKIP1 (A-kinase interacting protein 1)
- PPFIA3 (PPFI scaffold protein A3)
- ZNF174 (zinc finger protein 174)
- ICAM1 (intercellular adhesion molecule 1)
- ZNF287 (zinc finger protein 287)
- UBE2G2 (ubiquitin conjugating enzyme E2 G2)
- CDIP1 (cell death inducing p53 target 1)
- BABAM2 (BRISC and BRCA1 A complex member 2)
- RUNX1 (RUNX family transcription factor 1)
- SNX13 (sorting nexin 13)
- EEF2KMT (eukaryotic elongation factor 2 lysine methyltransferase)
- ZNF816 (zinc finger protein 816)
- TRAF3IP2 (TRAF3 interacting protein 2)
- SLC2A6 (solute carrier family 2 member 6)
- SRRM1 (serine and arginine repetitive matrix 1)
- DGCR8 (DGCR8 microprocessor complex subunit)
- CFAP69 (cilia and flagella associated protein 69)
- NKIRAS2 (NFKB inhibitor interacting Ras like 2)
- VCAN (versican)
- CTNS (cystinosin, lysosomal cystine transporter)
- RASSF1 (Ras association domain family member 1)
- LRRC40 (leucine rich repeat containing 40)
- MTG1 (mitochondrial ribosome associated GTPase 1)
- HGH1 (HGH1 cochaperone)
- ECE1 (endothelin converting enzyme 1)
- ING4 (inhibitor of growth family member 4)
- GPR137 (G protein-coupled receptor 137)
- TH (tyrosine hydroxylase)
- TCP11L1 (t-complex 11 like 1)
- SCD (stearoyl-CoA desaturase)
- KRIT1 (KRIT1 ankyrin repeat containing)
- SCML2 (Scm polycomb group protein like 2)
- EPHX2 (epoxide hydrolase 2)
- MIIP (migration and invasion inhibitory protein)
- UBOX5 (U-box domain containing 5)
- TLE4 (TLE family member 4, transcriptional corepressor)
- TICAM1 (TIR domain containing adaptor molecule 1)
- ATP11A (ATPase phospholipid transporting 11A)
- DZIP3 (DAZ interacting zinc finger protein 3)
- YIPF4 (Yip1 domain family member 4)
- SS18 (SS18 subunit of BAF chromatin remodeling complex)
- CD58 (CD58 molecule)
- CDC25C (cell division cycle 25C)
- PDE12 (phosphodiesterase 12)
- PRKAR2A (protein kinase cAMP-dependent type II regulatory subunit alpha)
- LATS1 (large tumor suppressor kinase 1)
- ARHGDIA (Rho GDP dissociation inhibitor alpha)
- WNT7A (Wnt family member 7A)
- EPS8L1 (EPS8 signaling adaptor L1)
- PIK3R1 (phosphoinositide-3-kinase regulatory subunit 1)
- STC1 (stanniocalcin 1)
- HOXC4 (homeobox C4)
- PTBP3 (polypyrimidine tract binding protein 3)
- PHF3 (PHD finger protein 3)
- ZNF177 (zinc finger protein 177)
- RBM5 (RNA binding motif protein 5)
- CEP43 (centrosomal protein 43)
- UNC45A (unc-45 myosin chaperone A)
- ASPSCR1 (ASPSCR1 tether for SLC2A4, UBX domain containing)
- OSBPL10 (oxysterol binding protein like 10)
- TAGLN3 (transgelin 3)
- FGF2 (fibroblast growth factor 2)
- ZNF415 (zinc finger protein 415)
- ZKSCAN1 (zinc finger with KRAB and SCAN domains 1)
- PPARD (peroxisome proliferator activated receptor delta)
- ARHGEF12 (Rho guanine nucleotide exchange factor 12)
- PKNOX1 (PBX/knotted 1 homeobox 1)
- PTPN12 (protein tyrosine phosphatase non-receptor type 12)
- TIMM17A (translocase of inner mitochondrial membrane 17A)
- TTLL5 (tubulin tyrosine ligase like 5)
- COBLL1 (cordon-bleu WH2 repeat protein like 1)
- SCAMP5 (secretory carrier membrane protein 5)
- LPP (LIM domain containing preferred translocation partner in lipoma)
- MNX1 (motor neuron and pancreas homeobox 1)
- SPN (sialophorin)
- PGGT1B (protein geranylgeranyltransferase type I subunit beta)
- ELF4 (E74 like ETS transcription factor 4)
- ZBTB20 (zinc finger and BTB domain containing 20)
- MAPK7 (mitogen-activated protein kinase 7)
- SPTBN1 (spectrin beta, non-erythrocytic 1)
- CPT1A (carnitine palmitoyltransferase 1A)
- PCGF2 (polycomb group ring finger 2)
- SSBP1 (single stranded DNA binding protein 1)
- C1RL (complement C1r subcomponent like)
- HMCES (5-hydroxymethylcytosine binding, ES cell specific)
- LRRC61 (leucine rich repeat containing 61)
- GRK6 (G protein-coupled receptor kinase 6)
- TCTN1 (tectonic family member 1)

Decreased expression (99):
ABHD18, ATP7B, BCOR, C1QTNF1, C8orf44, CCDC68, CCNJL, CD82, CDK3, CDKN2D, CDT1, CHST10, CLDN14, CLN6, CLUHP3, CPA4, CRISPLD2, DNAJC24, DNASE1L1, DOCK1, DTX2, EEIG1, EFNB1, EMD, EMSY,
EPPK1, ERN2, FAAP100, FCGR2A, FUT1, GBF1, GPR3, GRB7, GTF3C5, H1-0, H1-10, HPS6, IFI30, IFI44L, IMPDH1, IREB2, JHY, KBTBD4, KLF2, L2HGDH, LMNB1, LRRC37A3, MCTP1, MFSD11, MICAL1,
MICAL3, MICALL2, NDRG4, NINJ1, NPR3, NUDT3, PELP1, PENK, PEX26, PGM5, PLA2G15, PLCG2, PLEKHF1, PMM1, POMT1, PPP4R3B, RAB3IL1, RABL6, RAP1GAP2, RCBTB2, RNF31, ROGDI, SLC25A10, SLC39A7, SLC9A7,
SPIDR, ST3GAL5, STIM1, STIMATE, STK16, TAF15, TANC2, TGFB3, THAP1, THBS3, TM7SF3, TOR4A, TRAPPC13, TRPM4, UNC93B1, ZCCHC2, ZMAT3, ZNF226, ZNF286A, ZNF408, ZNF574, ZNF675, ZNF749, ZNF768
